Organism: Homo sapiens
Source: Harmonizome dataset Carcinogenome Chemical Perturbation Carcinogenicity Signatures
Set type: small molecule perturbation
Association: gene-small molecule perturbation associations by differential expression of gene following small molecule perturbation
Measurement: gene expression by L1000 assay

Increased expression (20):
- ABCC5 (ATP binding cassette subfamily C member 5)
- MAMLD1 (mastermind like domain containing 1)
- PPARG (peroxisome proliferator activated receptor gamma)
- MYLK (myosin light chain kinase)
- NUDT9 (nudix hydrolase 9)
- STK10 (serine/threonine kinase 10)
- CHMP6 (charged multivesicular body protein 6)
- PRR15L (proline rich 15 like)
- SSBP2 (single stranded DNA binding protein 2)
- GPER1 (G protein-coupled estrogen receptor 1)
- JADE2 (jade family PHD finger 2)
- GPATCH8 (G-patch domain containing 8)
- MBOAT7 (membrane bound acylglycerophosphatidylinositol O-acyltransferase MBOAT7)
- TESK1 (testis associated actin remodelling kinase 1)
- CD40 (CD40 molecule)
- GSTZ1 (glutathione S-transferase zeta 1)
- IKBKE (inhibitor of nuclear factor kappa B kinase subunit epsilon)
- CORO1A (coronin 1A)
- ECD (ecdysoneless cell cycle regulator)
- TSKU (tsukushi, small leucine rich proteoglycan)

Decreased expression (23):
PECR, TRIB3, ADI1, IARS2, ST6GALNAC2, ZMIZ1, GNAS, CASP3, HMGCS1, PKIG, PCNA, MAPK13, ERC2, MAP4K4, HEATR1, TTC33, SPAG4, PRPF4, SUGCT, LZTFL1, ITGB1BP1, PSMB8, SUPV3L1

Gene set: CRCGN011_HEPG2_24H:L09
4,4'-thiodianiline 10.0 um perturbation at 24 h in HEPG2 (Carcinogenome)
